Organism: Homo sapiens
Source: Harmonizome dataset Carcinogenome Chemical Perturbation Carcinogenicity Signatures
Set type: small molecule perturbation
Association: gene-small molecule perturbation associations by differential expression of gene following small molecule perturbation
Measurement: gene expression by L1000 assay

Increased expression (8):
- KCTD5 (potassium channel tetramerization domain containing 5)
- ST3GAL5 (ST3 beta-galactoside alpha-2,3-sialyltransferase 5)
- CCL2 (C-C motif chemokine ligand 2)
- AGR2 (anterior gradient 2, protein disulphide isomerase family member)
- IGFBP3 (insulin like growth factor binding protein 3)
- COQ8A (coenzyme Q8A)
- PDLIM1 (PDZ and LIM domain 1)
- SNAPC2 (small nuclear RNA activating complex polypeptide 2)

Decreased expression (5):
- GOLT1B (golgi transport 1B)
- FASTKD5 (FASTK mitochondrial RNA regulator 5)
- GRN (granulin precursor)
- STAT1 (signal transducer and activator of transcription 1)
- RECQL (RecQ like helicase)

Set: CRCGN017_MCF10A.TP53.M_24H:F15
l-ascorbic acid 11.22 um perturbation at 24 h in MCF10A.TP53.M (Carcinogenome)
